# GSE120429 D316A Mm HFDiet SubcutWAT

Organism: Homo sapiens
Source: Enrichr library Diabetes Perturbations GEO 2022
Set type: genes differentially expressed in disease samples or models against controls
Resource: https://appyters.maayanlab.cloud/#/Gene_Expression_T2D_Signatures

Up-regulated or higher (201):
AADAC, ABCB11, ACOXL, ADAMTS4, ADGRE1, ADH4, AFAP1L2, AGMAT, AGXT, ANGPTL1, ANGPTL8, APLNR, APOA4, APOC2, AQP8, ARG1, ARL14EPL, ATF3, ATP6V0D2, BBOX1, BHMT, BTBD17, BTG3, C3AR1, C6,
C9, CACNG5, CALML3, CCK, CCL2, CCL7, CCR3, CD109, CD300LB, CDC50B, CDKL4, CES4A, CHRM4, CHST13, CHSY3, CLDN23, CLEC12A, CLEC4D, COL10A1, COL12A1, COL28A1, CPA2, CTHRC1, CTSK, CXADR,
CXCL2, CYP17A1, DCSTAMP, DHRS9, DIO1, DLGAP2, DLX3, DNAJC22, DNMT3L, DPEP2, DPPA2, DPPA3, DPYS, DSP, DUSP15, ELOVL3, ELOVL4, EPGN, EREG, F7, FABP2, FAT3, FBLN7, FGF9, FOLR2,
FOS, FPR2, FREM1, GALR1, GIPC2, GIPR, GPNMB, GPR50, GREB1L, GRID1, GSDMA, HAL, HAO1, HAPLN4, HEPHL1, HILPDA, HK3, HPX, HSD11B2, HSD17B6, HTR2B, HYDIN, IL13RA2, IL1RN, IL20RB,
INA, ITGAD, ITGAX, ITIH1, IYD, KCNC2, KIF26B, KRT14, KRT15, KRT5, KRT8, LCN2, LCTL, LGALS3, LIPF, LPAR3, LUM, LYPD1, LYZL4, MASP1, MBL2, MFRP, MICALL2, MLANA, MMP12,
MMP13, MMP3, MOGAT2, MRC2, MSR1, MYCN, MYH15, NCAN, NHS, OIT3, OLR1, OXTR, PCOLCE2, PDGFRL, PERP, PEX5L, PKP1, PLCH2, PMFBP1, POSTN, PRAMEF12, PRND, PRPS1L1, RAD51AP2, RASD1,
REPS2, RET, RHOV, RNF128, RYR2, S100A14, S100A3, S100G, SACK1D, SCN8A, SERPINB12, SEZ6L, SHISA6, SLC4A1, SLC9A4, SLIT2, SNAI1, SPC25, SPON2, SPRY3, ST18, TCFL5, TCP11X2, TEKT1, TFR2,
TIMP1, TLR8, TM4SF19, TMC5, TMEM132B, TMEM200A, TNFRSF12A, TNIP3, TOX3, TPH2, TREM2, TREML1, TRIM5, TRPC4, TRPM5, TSPAN11, UBD, UCP1, UGT1A5, VIPR2, VSIG4, VSIG8, VWA5B1, VWC2L, WNT8B,
WWC1

Study: GSE120429
